Gene list: CPC006 A549 24H-bms-536924-11.1
Species: Homo sapiens
Database: Enrichr library LINCS L1000 Chem Pert
Set type: genes differentially expressed after treatment with a drug or compound
Resource: https://clue.io/

Up-regulated or higher (74):
ABCB6, ACD, ADCY3, ALDH1L1, ALPK1, ANK1, ANKRD12, APAF1, ARHGEF17, ARSD, ASAP3, ASPN, BRD3OS, CA3, CASKIN2, CD4, CD40, CD81, CGGBP1, CLEC1B, CLN3, CLN8, CPOX, CYP2A7P1, DGCR6L,
DLGAP2, DNAJB2, DNMT1, DTNA, DTX2, ECPAS, EI24, EIF3A, ELOVL6, EOLA1, EP300, ETV2, FBLN1, FBXO11, FBXO24, FOXC2, FOXM1, FRS2, GAR1, GGCX, GPR161, HAVCR1, HERC5, HSPA1L, ID2,
IFT81, ILF2, JAG2, KBTBD11, KIF20A, KLF9, KLHL9, LAP3, LHCGR, MPP3, NPRL3, P4HA2, PPP1CC, RAD50, RAP1GAP, RELB, RTN3, SLC25A46, TAX1BP1, TRAPPC6A, TXNRD1, WSB1, ZNF821, ZNF83

Down-regulated or lower (80):
ACTB, ADAM5, ADAMTS7, ADCY2, AKR1C1, ALAD, AMBRA1, AMD1, ANKRD36BP2, ANXA5, AP1M2, ARHGAP25, ARHGDIB, ARL1, ARL4C, ARSB, ASS1, ATXN7L1, AURKA, BABAM2, BAHD1, BCAT1, C10orf95, CALU, CCL5,
CD47, CD86, CDC16, CDKL5, CES3, CIAO3, CIB2, COA1, CPNE6, DAXX, DEGS1, DICER1, DLEC1, DPF2, DRAP1, DUSP3, EED, EPS8, FADS3, FAM149B1, FAM234B, FERMT2, FOLH1, GABRG2, GFI1B,
GK, GNAS, GPX7, GUCY1A2, H2AC8, IL1B, ITGB3, ITPR1, LAGE3, MYL9, NPBWR2, NPC1, NR2F6, PAFAH1B3, PIP4K2B, PLEKHH3, PMP22, PNLIPRP2, PRB1, PTPRC, RARB, RRP8, SH3BP5, SNCA, SSBP2,
ST3GAL6, STAT5B, TFDP1, TIMM17B, YJU2
